Gene list: Metformin Improves Cognition Angiogenesis GSE140715 1
Species: Mus musculus
Database: Enrichr library RNAseq Automatic GEO Signatures Mouse
Study: GSE140715
Set type: genes differentially expressed between conditions of a GEO RNA-seq study

Up-regulated or higher (250):
Tab3, Klhl41, AK157302, Ggps1, Myoz1, Cadps, Hbb-bh1, Frmd4a, Hax1, Abcb4, Gpd1, Mtfr1, Tnni2, Rtn2, Stac3, Camk2a, Cenpq, Cpox, Neurl1a, Gm9949, Phkb, Slco1a6, Pfn2, Rasgrf1, RP23-296K6.1,
Sh3d19, Ncam1, Pfkm, Gm2810, Scn1b, Usp45, Pygm, Psg23, Nrip3, Klhl31, Slc6a11, Serpine2, Trappc2, Apol10b, Cacng1, Gm9385, Cabp7, Ankrd23, Rngtt, Mthfd2, Slc25a4, Acta1, Rpl31-ps8, Fgfrl1, Polr3k,
Scg2, Asns, Xk, Mylk4, Cmc4, Hba-x, Eef1a2, Ppm1l, Dnajb5, Unc13c, Csmd2, Pdk2, Trank1, Arhgap35, Pak2, Esco2, Mybpc1, Ttll7, Cpeb4, Ncs1, Ccna2, Arhgef17, Ak1, Tceal8, Tom1l1,
Arhgap44, Nrcam, Prr15, Incenp, Rpl17-ps5, Tpm2, Tnnc2, Cspg5, Map1a, Gria3, Adcyap1r1, Tmem109, Synm, Mylpf, Nos1, Mkrn1-ps1, Usp14, Reep2, Tmem38a, Phka1, Fam171b, Eif3j1, Nrxn3, Myh4, Gad2,
Ina, Scrt1, Fbxo32, Gvin1, Ppp1r3a, Mylk2, Ndrg2, Neb, Prkaa2, Dlg4, Abhd5, Nckap1, Dusp8, Kcnj10, Slc2a4, Cln8, Mras, Phlda3, Hpcal4, Gata1, Myl1, Amph, Scn4b, Rrm2, Atl2,
Sar1b, Tmod4, Adss1, Gm19087, Ing2, Eno3, Fam177a2, Gm8276, Gnai1, Camk2b, Camkv, Hr, Rab2a, Sypl2, Asf1a, Dock3, Atcay, Pam16, Casq1, Lrrc28, Tm2d2, Sv2a, Disp2, Atf5, Mybph,
Afmid, Ugp2, Cfl2, Vcf2, Pcx, Slc25a21, Erlec1, Ttc33, Rps15a-ps7, Atp1a2, St7, Agl, Capn3, Fbxo2, Mybpc2, Rps2-ps10, Vdac1, Cdkn2c, M1ap, Jph1, Tpm1, Myot, Ryr1, Gm10775, Pi4k2b,
Dync1li2, Pde4dip, Gm10163, Ckm, Slc25a25, Pkia, Apcdd1, Ssbp2, Ttn, Gpt2, Pgm2, Actn3, Prps1, GM20721, Syn1, Ntrk2, Apol10a, Rbfox1, Fbxl17, Ly6g6c, Aldoa, Trafd1, Ampd1, Gstp2, Ptn,
Tspan8, Rragd, Gm10300, Apol11a, Eif3j2, Snap91, Dyrk3, Des, Mpp2, Rnpc3, Pvalb, Plekhb1, Dlgap1, Immp1l, Exph5, Dpp10, Gm10157, Adcy9, Cap2, Scoc, Gm7336, Tubb3, Negr1, Ackr1, Trp53inp2,
Gm12168, Chga, Jsrp1, Mtss2, Idh3a, Adk, Myh1, Arhgef9, Tacc2, Magee1, Ca3, Gad1, Cep76, Gm11427, Sec23a, Cacna1s, Myh2, Atp2a1, Tpi1, Tnnt3, Cx3cl1, Gvin-ps4, Nipa1, Nbea, Nwd1

Down-regulated or lower (250):
Abcg1, Ace, Acly, Acox3, Acp5, AI467606, Ankfy1, Ankrd44, Ap1m1, Apbb1ip, Arf6, Arfgef1, Arhgap17, Arhgap25, Arhgap27, Arhgef3, Arhgef6, Arid5a, B4galnt1, Bank1, Baz2a, Baz2b, Blnk, Btg1, Btg2,
Btla, Capg, Card11, Ccm2, Ccnd2, Ccr7, Cd2, Cd22, Cd37, Cd4, Cd53, Cd74, Cd79a, Cd79b, Cdc42se1, Cdkn1b, Chst3, Chtf8, Ciita, Cnot1, Cnot6l, Coro7, Creb1, Csf1r, Ctsh,
Ctss, Cxcr5, Cybb, Cyp4f18, Cytip, Cyth1, Dbnl, Ddost, Ddx21, Ddx54, Dennd4b, Dock2, Dok3, Eeig1, Eif3d, Eif3m, Elf1, Elf4, Elovl5, Ep300, Ephx1, Evl, Ezr, Far1, Fbrs, Fcer2a,
Fcmr, Fcrla, Fgd2, Fgd3, Fmnl1, Foxo1, Foxp1, Gimap1, Git2, Gm2a, Gmip, Gns, Gpbp1l1, Gpd1l, Grap, H2-Aa, H2-Ab1, H2-DMa, H2-DMb2, H2-Eb1, H2-Ob, Hcls1, Hmgn2, Hvcn1, Ier5,
Ifi203, Ifi30, Ifngr1, Ighd, Ighm, Igkc, Iglc1, Ikbkb, Ikzf1, Il10ra, Il17ra, Il2rb, Il4ra, Iqgap1, Irag2, Irf5, Irf8, Itch, Itpr3, Jade2, Kif21b, Klf2, Lbh, Lbr, Lfng,
Limd2, Lrch4, Lsp1, Ltb, Ly6d, Lyst, Man2b1, Map3k11, Map3k3, Map4k1, Marchf1, Mical1, Mideas, Mrtfa, Ms4a1, Msl1, Msl2, Mta2, Myadm, Myo1c, Myo1g, Naa60, Napsa, Ncf1, Nckap1l,
Ncoa3, Nedd9, Nfatc1, Nfkb2, Nop53, Notch2, Nufip2, Numa1, Nup210, Pacs1, Parp1, Parp14, Pdcd4, Pde2a, Pde4b, Pdia4, Phf12, Pigt, Pik3ap1, Pkn1, Plcg2, Pld4, Plekhm1, Pml, Pold1,
Poldip3, Polr2a, Pou2af1, Pou2f2, Prdm2, Prkd2, Prpf8, Psd4, Psmb8, Ptbp1, Pten, Ptpn6, Ptprcap, Rab8a, Rac2, Ralgapb, Rasal3, Raver1, Rcc2, Rgs14, Rhoh, Rassf4, Rnf130, Zfp36, Rnf144a,
Rpl14-ps1, Rps18, Rps25, Rps27rt, Rps6ka1, Rxrb, S1pr4, Sec16a, Sema4d, Sgpp1, Sh2d3c, Sh3kbp1, Sidt2, Sin3a, Sipa1, Slfn2, Sorl1, Spata13, Spi1, Spib, Srebf2, St6gal1, St8sia4, Stat6, Stk10,
Sun2, Swap70, Tapbp, Tbc1d20, Tgfbr2, Themis2, Tmem229b, Tnfrsf1b, Trim25, Trp53, Tspan13, Ttc7, Ttpal, Ubtf, Unc93b1, Uvrag, Vars1, Vav1, Wdfy4, Ythdc1, Zc3h18, Zfp592, Zfp740, Znrf2
